CPC016 A549 24H-rimcazole dihydrochloride-10.0
Homo sapiens, Enrichr library LINCS L1000 Chem Pert

Set type: genes differentially expressed after treatment with a drug or compound
Resource: https://clue.io/

Up-regulated or higher (44):
- CIZ1 (CDKN1A interacting zinc finger protein 1)
- CHRDL1 (chordin like 1)
- NAXD (NAD(P)HX dehydratase)
- CD81 (CD81 molecule)
- LSM14A (LSM14A mRNA processing body assembly factor)
- ATAD2 (ATPase family AAA domain containing 2)
- UBE3C (ubiquitin protein ligase E3C)
- DSG2 (desmoglein 2)
- H2BC8 (H2B clustered histone 8)
- ABL1 (ABL proto-oncogene 1, non-receptor tyrosine kinase)
- CD80 (CD80 molecule)
- TJAP1 (tight junction associated protein 1)
- DCAF8 (DDB1 and CUL4 associated factor 8)
- FRZB (frizzled related protein)
- FRMPD1 (FERM and PDZ domain containing 1)
- CLTA (clathrin light chain A)
- MLEC (malectin)
- PRPF4 (pre-mRNA splicing tri-snRNP complex factor PRPF4)
- ADAMTS8 (ADAM metallopeptidase with thrombospondin type 1 motif 8)
- HNRNPH2 (heterogeneous nuclear ribonucleoprotein H2)
- DSP (desmoplakin)
- HTR5A (5-hydroxytryptamine receptor 5A)
- RPAP1 (RNA polymerase II associated protein 1)
- MISP (mitotic spindle positioning)
- FBXO9 (F-box protein 9)
- DPYSL4 (dihydropyrimidinase like 4)
- LMO4 (LIM domain only 4)
- UBR7 (ubiquitin protein ligase E3 component n-recognin 7)
- PMAIP1 (phorbol-12-myristate-13-acetate-induced protein 1)
- EP300 (EP300 lysine acetyltransferase)
- ELK4 (ETS transcription factor ELK4)
- ANKRD12 (ankyrin repeat domain 12)
- AKAP13 (A-kinase anchoring protein 13)
- JUN (Jun proto-oncogene, AP-1 transcription factor subunit)
- NOTCH1 (notch receptor 1)
- HOOK2 (hook microtubule tethering protein 2)
- DTL (denticleless E3 ubiquitin protein ligase adapter)
- CLN3 (CLN3 lysosomal/endosomal transmembrane protein, battenin)
- GNB5 (G protein subunit beta 5)
- NPRL3 (NPR3 like, GATOR1 complex subunit)
- JMJD7 (jumonji domain containing 7)
- CTSE (cathepsin E)
- CDK2AP1 (cyclin dependent kinase 2 associated protein 1)
- NPAS1 (neuronal PAS domain protein 1)

Down-regulated or lower (33):
- ABHD5 (abhydrolase domain containing 5, lysophosphatidic acid acyltransferase)
- ADCK2 (aarF domain containing kinase 2)
- AGL (amylo-alpha-1,6-glucosidase and 4-alpha-glucanotransferase)
- ATP2A3 (ATPase sarcoplasmic/endoplasmic reticulum Ca2+ transporting 3)
- BBIP1 (BBSome interacting protein 1)
- BNIP3 (BCL2 interacting protein 3)
- CALY (calcyon neuron specific vesicular protein)
- CASP1 (caspase 1)
- CAT (catalase)
- CDC42BPA (CDC42 binding protein kinase alpha)
- CIB2 (calcium and integrin binding family member 2)
- CNGB1 (cyclic nucleotide gated channel subunit beta 1)
- CYP3A43 (cytochrome P450 family 3 subfamily A member 43)
- EML3 (EMAP like 3)
- EPHA3 (EPH receptor A3)
- FAM234B (family with sequence similarity 234 member B)
- FGA (fibrinogen alpha chain)
- GAD2 (glutamate decarboxylase 2)
- IFNA14 (interferon alpha 14)
- IQCH (IQ motif containing H)
- MBNL1 (muscleblind like splicing regulator 1)
- MCTP1 (multiple C2 and transmembrane domain containing 1)
- NOP14-AS1 (NOP14 antisense RNA 1)
- NQO2 (N-ribosyldihydronicotinamide:quinone dehydrogenase 2)
- PFKL (phosphofructokinase, liver type)
- PLXNA1 (plexin A1)
- PPID (peptidylprolyl isomerase D)
- PTPN13 (protein tyrosine phosphatase non-receptor type 13)
- PTPRC (protein tyrosine phosphatase receptor type C)
- RNMT (RNA guanine-7 methyltransferase)
- ZNF862 (zinc finger protein 862)
- ZSCAN18 (zinc finger and SCAN domain containing 18)
- ZSCAN2 (zinc finger and SCAN domain containing 2)
